Silenced gene: ANKRD17
Species: Homo sapiens
Database: CM4AI KOLF21J CRISPRi Gene Perturbation Atlas, Harmonizome

Up-regulated genes (268):
PTPN14 AQP4 ATG4B HORMAD1 SYNE2 DGKQ TSGA10IP CNTFR HCK DHRS7 KIAA0825 ATP6V0E2 FGF18 SLC25A36 CCAR2 TM4SF20 CCDC166 UPK3A SPMIP8 ALDH8A1 TNFRSF17 APLN BCO1 EPHA3 ZNF878
LURAP1L RORC OPRK1 GC VCX3A NTM PLP1 HBZ DYNAP OR10AG1 SHCBP1 RSPO3 NFE2 AGFG2 RIPOR1 CLOCK KCNJ1 SYT5 LGALS2 PSD4 YIPF7 GGA3 SMIM41 CLC PIGZ
HSPB2 CFAP61 CRTAC1 FMO2 LIFR PEX12 ENDOD1 SMC1B TRPM1 CWF19L1 STARD4 CD7 FOXG1 SLC49A3 CST11 PSMC3 MLKL SNX22 TMEM232 ADAM7 KIAA2012 C1QL2 GJC2 MFSD6L ZNF804A
MINDY4B OPRL1 P4HTM ADRA1B HCRTR1 LNX2 SLC51B MAS1 ZNF471 ADAM32 SGSH ADRA2B P2RY8 C5AR2 SMC3 OTP MAMDC4 ANKRD40 ALLC NOP56 CCR4 ABCC9 CGAS C19orf67 ZNF582
VCX HMGCLL1 PRTN3 WFIKKN2 NOG CFAP119 LIPT1 ALAS1 ZNF726 VSX2 DIO2 UBQLNL TEX101 RHOH CNOT7 C11orf87 OR2A1 ACKR3 MAGED4 HJV MRAP KLRD1 SOX21 WFDC8 EPB41
CLEC20A COL17A1 HGF HERPUD2 TBPL2 SLC26A9 MARCHF10 OR56B1 ZFC3H1 CCDC38 CD79A PPP1R18 PGC CLPSL1 A1CF OR2A7 SFTA2 UNC93A CYP46A1 TCEAL3 DDX50 UCP1 EVPLL FAM151A PTPN22
NME8 CAMK1G NWD2 JADE1 CCR9 CYP2C9 DSG1 SDR9C7 NHLRC4 DNAJC5B PAX9 GLYATL1B REEP6 RIPOR3 DERPC UBE2Q2 CRYBA4 SLC22A14 MYH13 CFAP57 CD79B SLC46A3 TTLL2 FATE1 HSD17B13
STOML1 CFAP45 MAPKBP1 MOBP MRS2 EXOC3L4 FAM167A TUBB2A GREB1L LTF IDO2 SPA17 ABCC11 ZNF277 CCDC112 TEX53 STYXL2 THPO HTR1B FBXO7 TIGD3 FBXO27 PSORS1C2 HSPA4 SCG2
DCST1 C19orf33 CFHR3 TMEM132C FAM184B OR8D4 NCKIPSD KLHL34 MAT1A GABRR1 FSCN3 TKTL1 TOMT LRRC31 MATN4 GSTT2 XPO6 MLXIP ASB17 GRAP LOC112267897 VSTM5 HEPACAM PTH1R TMEM236
SPMIP2 ASB4 SOWAHB TLDC2 CCR6 GRHL3 NIPSNAP3B CST5 CAPN9 HES4 KLK6 NR4A3 HLF IGSF23 KLF2 SCUBE2 GOLGA6B BRK1 CPB2 POU3F2 MRLN LY6G6D SPDEF ALOX15B C19orf38
CDCP2 NOTCH2NLA GJD4 ZIC4 COPZ2 ASCL2 SYN2 SPATA4 WNT16 HCRT NTN5 C2CD4D TFF3 EAF1 NRSN1 FITM1 PDZRN4 TREH
